# CPC019 HA1E 6H-BRD-K64366758-10.0

Organism: Homo sapiens
Source: Enrichr library LINCS L1000 Chem Pert
Set type: genes differentially expressed after treatment with a drug or compound
Resource: https://clue.io/

Up-regulated or higher (37):
EPOR PTK2B GPD2 LRFN4 DOCK9 CDHR1 DIPK2B AKR1C1 AP2S1 CNDP2 CYP4F11 CALY ADA2 ADSL BAZ2A GZMK GHRHR GOLGA2 APOC4 HEATR1 GRID2 GATA3 ZNF132 LDHC ERLIN1
NMT1 NUBP2 C2CD5 DKFZP434A062 GM2A ASRGL1 DSG2 ACTL7A KRT12 GRM1 BTF3P11 CIB2

Down-regulated or lower (42):
- AAK1 (AP2 associated kinase 1)
- ADARB1 (adenosine deaminase RNA specific B1)
- ALDOA (aldolase, fructose-bisphosphate A)
- ASAP2 (ArfGAP with SH3 domain, ankyrin repeat and PH domain 2)
- ASAP3 (ArfGAP with SH3 domain, ankyrin repeat and PH domain 3)
- BCL2L13 (BCL2 like 13)
- CD24 (CD24 molecule)
- CD4 (CD4 molecule)
- CDC14A (cell division cycle 14A)
- CDK7 (cyclin dependent kinase 7)
- CLEC1B (C-type lectin domain family 1 member B)
- CLEC7A (C-type lectin domain containing 7A)
- CSGALNACT2 (chondroitin sulfate N-acetylgalactosaminyltransferase 2)
- CSN1S1 (casein alpha s1)
- CTNNAL1 (catenin alpha like 1)
- DNAJC6 (DnaJ heat shock protein family (Hsp40) member C6)
- DNMT1 (DNA methyltransferase 1)
- EIF4B (eukaryotic translation initiation factor 4B)
- EIF5A (eukaryotic translation initiation factor 5A)
- GTF2E2 (general transcription factor IIE subunit 2)
- HEY1 (hes related family bHLH transcription factor with YRPW motif 1)
- IER3IP1 (immediate early response 3 interacting protein 1)
- IQCH (IQ motif containing H)
- ITSN1 (intersectin 1)
- KCND3 (potassium voltage-gated channel subfamily D member 3)
- MOK (MOK protein kinase)
- NAV2 (neuron navigator 2)
- NR4A3 (nuclear receptor subfamily 4 group A member 3)
- NRIP3 (nuclear receptor interacting protein 3)
- PLSCR2 (phospholipid scramblase 2)
- PNOC (prepronociceptin)
- PTGDR (prostaglandin D2 receptor)
- PTPN13 (protein tyrosine phosphatase non-receptor type 13)
- SLC29A1 (solute carrier family 29 member 1 (Augustine blood group))
- SMYD3 (SET and MYND domain containing 3)
- TBC1D1 (TBC1 domain family member 1)
- TNFRSF9 (TNF receptor superfamily member 9)
- ZNF821 (zinc finger protein 821)
- ZNF83 (zinc finger protein 83)
- ZNF91 (zinc finger protein 91)
- ZSCAN18 (zinc finger and SCAN domain containing 18)
- ZSCAN2 (zinc finger and SCAN domain containing 2)
